Organism: Homo sapiens
Source: Enrichr library RNAseq Automatic GEO Signatures Human
Set type: genes differentially expressed between conditions of a GEO RNA-seq study

Up-regulated or higher (250):
KIF20B, ZNF644, ADM, ATAD5, U2SURP, ESCO1, NAP1L1, BIRC3, PEG10, ARGLU1, PYROXD1, CASP8AP2, AC090094.1, RBM26, TMEM123, KTN1, CEP290, CWF19L2, TPBG, IL6R, JMJD1C, FAM133B, ABCC9, PRPF38B, KCNJ2,
CCDC88A, RP11-572P18.1, NDUFA5, LEO1, CCDC186, METAP2, CREBZF, CRYBG3, CCNL1, KRT15, SMC6, USP16, STC2, PPIG, TAF1D, CEMIP, FAM3C, CLK1, LBR, WDHD1, EIF5B, RECQL, SLC5A3, GEN1, VPS13C,
STXBP3, STC1, MINDY2, TTC14, NOP58, RBM25, CENPF, LARP7, LRPPRC, AKAP9, SENP6, SLC16A7, SLTM, PHIP, CCDC18, ARID4B, GOLGA4, CEL, ASPH, SLK, SRSF7, HAT1, MPHOSPH10, AGL, RBM41,
RO60, TYMS, PRODH, CCL20, NKTR, MAP9, BNIP3, SRSF6, EGLN1, THOC2, DCPH1, CXCL5, ZDHHC17, PNISR, CD2AP, ZNF121, PDK1, ALG10B, ASPM, SMC4, CFH, UGT1A10, PAG1, ZNF292, RNF217,
FXR1, RBM39, UPF3B, PPP4R4, SLC16A1, RP11-29H23.5, PADI3, SUCLA2, EMC2, PCSK9, CDCA7, DUT, FAS, ROCK2, XRCC2, DNAJC2, CNTLN, CXCL8, NIPBL, ZRANB2, HOOK1, NEMF, MIPOL1, CCDC82, SCAF11,
BRCA2, ZNF92, RP11-1023L17.1, PPEF2, CMYA5, APC, LPAR3, SMC3, GOLIM4, SMC5, ZNF638, CYP26A1, PNN, PLOD2, CCDC14, P4HA1, TMF1, ATRX, FAM111B, AKR1C2, CENPC, CA12, RB1CC1, ANKRD29, ANXA10,
EDNRA, NASP, CCDC91, SGO2, NOL8, UPF2, VEGFA, CCAR1, LRRCC1, BAZ2B, BOD1L1, MSTO1, KCNMA1, DGCR6, CLEC2B, GOLGB1, RASSF6, ROCK1, REV3L, TFPI, ETAA1, DYNC2H1, ANKRD18B, ACADM, ESF1,
UACA, HNRNPDL, FYB1, TRPC6, HELLS, RSRC2, COMMD8, BDP1, KRR1, ADAM28, AKR1C1, LACC1, SLC35A3, MIS18BP1, ZNF395, AC007325.2, CHD9, SREK1, DARS1, TPR, SLC26A4, RSF1, HAS2, ANKRD12, TRIP11,
TMX1, ST3GAL5, IFI16, RESF1, NRP1, ZNF326, ATM, CEP85L, STARD4, DST, ZNF654, PAXBP1, LUC7L3, RPAP3, CEBPZ, ATAD2, PIBF1, ZC3H13, IFT81, LDHB, ANKRD26, CP, NSRP1, DEK, EEA1,
PCGF5, SMC2, USP1, RAD50, HMMR, SRSF11, DDIT4, CENPE, SAMD9, BCLAF1, PDE10A, CLK4, ZBTB41, SRSF5, PHF3, PRPF39, ARID4A, HMGB2, MCTP1, DOCK5, GCC2, RIF1, CHD1, GCLC, PRP4K

Down-regulated or lower (250):
A2ML1, ABLIM3, AC069513.1, AC104534.3, ADAM19, ADGRL1, ADH1C, ALDH1A1, ALDH3B2, AMOTL2, ANKRD35, APOE, AQP5, ARHGEF37, ARRDC4, ASAP3, ATN1, ATP10B, ATP12A, ATP13A2, B4GALT5, BNIPL, BPIFB1, C1orf116, C1orf74,
CAPN5, CAPSL, CCDC9B, CCN1, CCN2, CDC42EP1, CDC42EP4, CDH3, CDKN1A, CDKN2B, CDR2L, CEACAM5, CELSR2, CERCAM, CFB, CH507-42P11.8, CLDN4, CLIC3, CLIC6, COL1A1, COL5A2, COMP, COXFA4L3, CRABP2, CRACR2B,
CREB3L1, CROCC2, CRYBG2, CSPG4, CST6, CX3CL1, CXCL13, CXCL14, CXCL17, CXXC5, CYP2F1, CYP4B1, DEGS2, DOC2B, ECM1, EDN1, ELAPOR1, EPHB2, EPS8L1, ERBB2, ERBB3, ERN2, FAM3D, FGF1, FLRT2,
FN1, FSTL1, FSTL3, FURIN, GABRP, GPRC5A, HID1, HMCN1, HSPB8, HYAL2, IL1R1, IL1RN, INAVA, ITGA5, IVL, JUN, KCNJ5, KDM6B, KIF26B, KLK11, KRT14, KRT16, KRT17, KRT23, KRT4,
KRT6A, KRT6B, KRT6C, KRT80, LAMC2, LAYN, LBH, LGMN, LIPG, LIPH, LLGL2, LRP10, LTBP2, LY6D, LYNX1, LYPD2, LYPD3, MAB21L4, MAL, MARCKSL1, MFAP2, MGLL, MISP, MLXIP, MMP10,
MMP13, MMP2, MMP7, MMP9, MN1, MRC2, MRTFA, MTND2P28, MUC1, MUC16, MUC20, MUC4, MUC5B, MYADM, MYCL, MYEOV, MYH14, MYL9, MYO5B, NAV1, NAV2, NBEAL2, NCCRP1, NCF2, NDRG2,
NDST1, NECTIN2, NEDD9, NEURL1B, NKX3-1, NOS2, NOTCH3, NTN1, NUAK1, OPCML, OVOL1, PDLIM4, PDLIM7, PDPN, PEA15, PHLDB1, PI3, PIK3IP1, PIM1, PITPNM1, PLCD1, PMEPA1, PODNL1, PSCA, PTGFRN,
RAB11FIP1, RAB25, RAET1L, RHCG, RHOB, RP11-761N21.2, RP5-1187M17.10, RPL3P4, S100A8, S100A9, S100P, SCAMP2, SCD5, SDK1, SEMA7A, SEPTIN5, SERPINB2, SERPINB7, SERPINE1, SH3PXD2B, SHF, SIRPA, SLC27A4, SLC35F6, SLC44A2,
SLC44A4, SLPI, SORCS2, SPARC, SPINK5, SPNS2, SPOCK1, SPRR1B, SPRR2A, SPRR2D, SPRR3, SULF2, SUSD4, TAGLN, TEAD2, TENM2, TGFBI, TGM2, THBS1, TIMP2, TM4SF1, TMC5, TMCC2, TMEM184A, TNC,
TNFAIP1, TNFRSF12A, TP53INP2, TPM1, TRIM16, TRNP1, TTC9, TUBA1A, TUBA4A, TUBB2A, TUBB3, TUBB4B, TUFT1, TYMP, UNC13B, UNC13D, UPK1B, UPK3BL1, USP54, VIM, VSIR, WNK2, XBP1, ZBTB7C, ZNF469

Set: Bronchial Organoids Sars-Cov-2 Research GSE150819 4
Study: GSE150819
